Gene set: CPC020 A375 6H-BRD-K94173926-10.0
Species: Homo sapiens
Database: Enrichr library LINCS L1000 Chem Pert
Set type: genes differentially expressed after treatment with a drug or compound
Resource: https://clue.io/

Up-regulated or higher (51):
CYP2W1, C2CD5, HEMK1, JPT2, ANP32A, CCL25, ERLIN1, MAIP1, UTP14A, TM4SF1, PCLAF, AMDHD2, AP2S1, PTK2B, CDH3, UBQLN2, POLD4, FERRY3, CCDC59, MNAT1, BTF3P11, ATP6V0E1, XBP1, SMNDC1, CTF1,
GRID2, SNCA, NPAS2, C11orf71, SYK, VWA7, ATXN10, ALG8, C5, P4HA2, CBLL1, ASRGL1, ADH5, CCND2, BCR, ADCY2, GAPDH, CDHR1, UBE2C, PRCP, HSD17B11, EPOR, CEP76, COCH, ATP2A3,
MVB12B

Down-regulated or lower (19):
CAD, BCAT1, CRYBB1, TIMM17B, BICD2, GRIN1, HROB, EGFR, GAPDH, ASB1, OXCT1, NPRL3, CPSF7, STAT5B, CACYBP, DAXX, DAG1, STK39, GINS2
